# PSH-010

Organism: Homo sapiens
Source: Enrichr library LINCS L1000 Chem Pert Consensus Sigs
Set type: genes differentially expressed after treatment with a drug or compound
Resource: https://maayanlab.cloud/sigcom-lincs/#/Download

Up-regulated or higher (247):
ABCC1, ACSL1, ACVR1B, ADAMDEC1, ADAMTS1, ADM, AKR1C3, ALDH1A1, ALDH3A1, ALDH3A2, AP2M1, AQP3, ARF3, ARPP19, ASB9, ASPH, ATF7IP, ATP6V1D, ATP9A, AUTS2, BPI, C1RL, C5AR1, CA12, CALM3,
CAPNS1, CASP7, CCL2, CCNB1IP1, CD99, CEACAM6, CEACAM8, CELSR1, CES1, CHP1, CKB, CLEC5A, CNN1, COBLL1, COL4A6, COL6A3, COMT, CPS1, CRIP1, CRISP3, CS, CSGALNACT1, CSTA, CSTB, CTSH,
CXCL10, CXCL9, CYB5A, CYCS, CYP4B1, DCK, DENND4C, DMXL2, DPYSL3, DRAM1, DTX4, DVL3, E2F8, EHD3, EIF1AY, ELANE, EMX2, ENAH, ENO2, EPHX1, ETS2, FABP6, FADS1, FAM13A, FKBP1A,
FN1, FOCAD, FOLR1, FOSL2, FOXA1, FTH1, FXYD2, G6PD, GABRE, GALNT12, GALNT14, GCH1, GCLC, GJA1, GNPTAB, GPI, GPNMB, GPRC5A, GPX1, GSPT1, GSTP1, GYS1, HACD1, HIRA, HMGN3,
HOPX, HOXA10, HOXC6, IDH2, IGFBP2, IGSF3, IL7, IMPA2, INPP5A, ISL1, KANK2, KDM5D, KLHL9, KRT13, KYNU, LDOC1, LIMCH1, LMO2, LPCAT3, LRP5, LTA4H, LTBP3, LYZ, M6PR, MAGEA12,
MAGEA3, MAGEA6, MAGEB2, MALL, MAP7, MAPK1IP1L, MARK4, MAVS, MBOAT7, MCM2, MELK, MET, METAP1, MICALL1, MID1IP1, MMP9, MN1, MPO, MS4A3, MSRB2, MXI1, MYL6B, MYLIP, MYOC, NEBL,
NME4, NRN1, NUDT15, NUPR1, NUSAP1, PCLAF, PCNA, PDZRN3, PER1, PFKM, PFKP, PGD, PHC1, PKM, PLCB1, PLPP3, PMM2, POLG2, POLR2I, POU2AF1, PPP1R3C, PRAME, PRC1, PROM1, PRR15L,
PRTN3, PSMF1, PTGS2, QPCT, RAB25, RAD23B, RBM15B, RGS13, RIPK4, RNF11, RNF130, RPL10, RPP38, RPS4Y1, RPS5, RYK, S100A12, S100A8, S100A9, SAP30, SCD, SCNN1A, SELENOT, SERPINA1, SETBP1,
SFTPD, SGK1, SH3BP4, SHC1, SIAH2, SINHCAF, SLC1A1, SLC2A3, SLC6A8, SLC7A7, SNRPB, SOD2, SPTSSA, SRD5A1, STRAP, STUB1, SVIL, TACC2, TARBP1, TFRC, TGM2, TLR4, TMEM243, TMEM43, TNNC1,
TNS1, TPD52L1, TPM2, TRIB3, TRIM16, TSC22D1, TSPAN7, TTN, VAT1, VEGFA, VLDLR, WASF1, WFDC2, WSB2, YBX3, YEATS2, YME1L1, ZDHHC11, ZNF106, ZNF264, ZNF580, ZNF586

Down-regulated or lower (243):
CHN2, LACTB2, ARHGAP15, SNRPG, PYCARD, KLK6, COG2, CFB, MAMLD1, EIF5B, GFAP, PDGFC, STK10, PMP2, PADI2, MCOLN1, CXCL14, TM4SF1, RGS10, SLCO2B1, APOD, BST2, SERPINA3, KRT17, DOK5,
CLTB, QKI, BBOX1, PTPRN2, LRRN3, PPBP, HMOX1, GAD1, CHGB, PTN, TUBB2A, RPL26L1, SCUBE2, GREB1, RARRES2, CRYBG3, AOC1, DLK1, ADAP2, HAT1, MMP3, SFRP4, ACKR1, RELN, SRGN,
VPS28, UPP1, PHACTR1, ALDH1A3, MAGED2, KIF1A, MMP7, MARCKS, SPAG16, WT1, CLEC2B, ROBO1, ALG8, CDK17, PRR5L, CD36, LSM5, PCSK1N, PLEKHA4, HK1, MMP10, SLC2A10, PF4, KAZN, A2M,
ARMCX1, VCAM1, F13A1, SELENOP, MMD, LST1, PDZD2, CALB2, TRPS1, RAMP1, IFIT3, PFDN4, CXCL12, HSD17B2, MXRA5, DAB2, FOS, C1QA, CPB1, ASS1, ESR1, CANT1, THBS1, MCUR1, IGF1,
CD300A, MRPS28, TF, BBX, HSPA6, EFNB2, PRKACB, IFI6, CLTC, THBS4, HDAC9, EVI2A, PI3, SCGB1D2, LPL, GPM6B, BMP7, TGFBR2, LYPD1, MOXD1, AIF1, G0S2, RNASE1, S100B, HSPA1A,
CAVIN3, HMGCS1, FABP5, PPA1, MMP1, KCNJ16, NEFH, ABCB1, FRZB, HTR2B, TST, CPE, ARMCX2, TXNDC9, SPARCL1, DUSP5, ENPP1, TUBB2B, TANK, CRABP1, TRIM36, FGFR1, IFIT2, CPVL, FJX1,
MDK, CYTL1, CD209, TXNIP, ADIRF, INHBB, PCDH9, STAB1, AZGP1, SRGAP2, CCN2, HOMER1, ASCL1, ISG15, SDC3, RBP4, KRT14, RBP1, CETN3, PTPRC, TM4SF4, OASL, RDH14, SPOCK1, COX7B,
PAK1, SPON2, GALNT6, GALNT7, PSMA7, PTPRZ1, EFHD1, SFN, HIGD1A, ZIC1, GLDC, EGR3, ABCA8, FAM107A, ETS1, SP110, HSPA13, CLCA1, MYBL1, MLC1, RPL36, DKK1, PMAIP1, E2F2, PLAT,
CGA, PBX3, ING3, PEG3, CTSZ, C1QB, AQP1, RPS27L, ANXA1, IFI27, HERC5, TBCA, MAP9, MSN, PTX3, CX3CR1, PDZK1IP1, KRT23, CLU, SCRG1, CXCL8, SCGB2A2, FUT8, FBN1, CD48,
SELE, AKR7A3, TAGLN, RSAD2, VDAC1, PPIG, IFIT1, RPA3, DNAJB1, COL15A1, SELPLG, DNAJC6, JAG1, KRT20, PLAU, MRPS16, HSPA8, NRCAM
